Organism: Homo sapiens
Source: Enrichr library LINCS L1000 Chem Pert
Set type: genes differentially expressed after treatment with a drug or compound
Resource: https://clue.io/

Up-regulated or higher (176):
ABHD3, ABHD4, ABHD5, ABI1, ADM, AGR2, AIM2, AKR1C1, AKR1C2, ANKRD12, ARID4B, ARMCX3, ASNS, ATF3, ATP1B3, ATP2B1, ATP6V1C1, BCL2, BNIP3L, CADM1, CBR3, CD55, CDKN1A, CDKN1C, CFD,
CHAC1, CHIC2, CHMP2B, CIDEC, CITED2, CLEC3B, COL2A1, CRYAB, CTH, CTSL, CYLD, CYP1B1, DCLK1, DDIT3, DDIT4, DDX3Y, DNAJB1, DNAJB2, DNAJB4, DNAJB6, DNAJC6, DSP, DUSP1, DUSP10, DUSP5,
EAPP, EGR1, EIF1AY, EIF5, ELL2, ENPP1, EPCAM, ETS1, F13A1, FHL2, FOS, FOSL1, FOSL2, FOXC1, GABARAPL1, GADD45A, GADD45B, GATA3, GDPD5, GEM, GLA, GLRX, GLS, GPRC5A, GPX3,
GSTM2, GULP1, HBEGF, HMOX1, HPSE, HSPA13, HSPA1A, HSPA6, HSPB8, HTATIP2, IDS, IFRD1, IL1R2, INHBB, ISG20, JUNB, KCNK1, KCTD5, KDM3A, KDM5D, KLF10, KLHL24, KRT17, KRT6A, LAMA3,
LAMB3, LAMC2, LBH, LGALS8, LHFPL2, MAFF, MAP1LC3B, MCOLN1, ME1, MIR22HG, MMP1, MXI1, NAMPT, NCOA3, NEDD4L, NEU1, NFIL3, NMRK1, NPC1, NTRK2, PEA15, PERP, PHLDA1, PLAUR, PLPP3,
PMAIP1, PMP22, PPP1R15A, PPP1R2, RB1CC1, RIOK3, RIT1, RND3, RNF114, RNF13, RNMT, RRAGC, RRAGD, RSRC2, RTN4, RYBP, SAT1, SERINC1, SERPINB2, SFN, SLC2A3, SLC30A1, SLC31A2, SLC3A2, SLC7A11,
SMIM7, SPAG9, SPTLC2, STAB1, STC2, STK17A, TBP, TBX3, TES, TESK1, TFPI, TPM4, TRAM1, TSPYL2, TUBB2A, TUFT1, TXNL4B, UBE2B, UGDH, VWA5A, WIPI2, WSB1, YWHAZ, ZFP36, ZNF274,
ZNF292

Down-regulated or lower (104):
- TIMM13 (translocase of inner mitochondrial membrane 13)
- PBX1 (PBX homeobox 1)
- TYMS (thymidylate synthetase)
- PCLAF (PCNA clamp associated factor)
- SPRY1 (sprouty RTK signaling antagonist 1)
- IMPDH2 (inosine monophosphate dehydrogenase 2)
- ACSL5 (acyl-CoA synthetase long chain family member 5)
- LOXL1 (lysyl oxidase like 1)
- B3GNT1
- S100A8 (S100 calcium binding protein A8)
- TRIM14 (tripartite motif containing 14)
- CHI3L1 (chitinase 3 like 1)
- SDC1 (syndecan 1)
- HADH (hydroxyacyl-CoA dehydrogenase)
- DPYD (dihydropyrimidine dehydrogenase)
- TSEN2 (tRNA splicing endonuclease subunit 2)
- OLFM4 (olfactomedin 4)
- DDAH1 (dimethylarginine dimethylaminohydrolase 1)
- STUB1 (STIP1 homology and U-box containing protein 1)
- GPD1L (glycerol-3-phosphate dehydrogenase 1 like)
- FABP1 (fatty acid binding protein 1)
- ZWINT (ZW10 interacting kinetochore protein)
- PAICS (phosphoribosylaminoimidazole carboxylase and phosphoribosylaminoimidazolesuccinocarboxamide synthase)
- TRAP1 (TNF receptor associated protein 1)
- IFITM3 (interferon induced transmembrane protein 3)
- CDK1 (cyclin dependent kinase 1)
- MCM6 (minichromosome maintenance complex component 6)
- SRM (spermidine synthase)
- CCNA2 (cyclin A2)
- ESR1 (estrogen receptor 1)
- CXCL14 (C-X-C motif chemokine ligand 14)
- MAD2L1 (mitotic arrest deficient 2 like 1)
- MTHFD1 (methylenetetrahydrofolate dehydrogenase, cyclohydrolase and formyltetrahydrofolate synthetase 1)
- KIF20A (kinesin family member 20A)
- AKR7A2 (aldo-keto reductase family 7 member A2)
- TOP2A (DNA topoisomerase II alpha)
- CCND2 (cyclin D2)
- SKP2 (S-phase kinase associated protein 2)
- MYH10 (myosin heavy chain 10)
- LGALS4 (galectin 4)
- CTDSPL (CTD small phosphatase like)
- SYNCRIP (synaptotagmin binding cytoplasmic RNA interacting protein)
- CA12 (carbonic anhydrase 12)
- LGR5 (leucine rich repeat containing G protein-coupled receptor 5)
- NFE2L3 (NFE2 like bZIP transcription factor 3)
- ERBB2 (erb-b2 receptor tyrosine kinase 2)
- CYP3A5 (cytochrome P450 family 3 subfamily A member 5)
- FGFR3 (fibroblast growth factor receptor 3)
- MAGEA3 (MAGE family member A3)
- IFITM2 (interferon induced transmembrane protein 2)
- MCM3 (minichromosome maintenance complex component 3)
- SERPINE2 (serpin family E member 2)
- TARBP1 (tRNA guanosine 2 -O-methyltransferase TARBP1)
- IGFBP2 (insulin like growth factor binding protein 2)
- CYB5A (cytochrome b5 type A)
- CFH (complement factor H)
- DLGAP5 (DLG associated protein 5)
- MMP9 (matrix metallopeptidase 9)
- DDX10 (DEAD-box helicase 10)
- TRIP13 (thyroid hormone receptor interactor 13)
- COL5A1 (collagen type V alpha 1 chain)
- NME1 (NME/NM23 nucleoside diphosphate kinase 1)
- ARHGDIB (Rho GDP dissociation inhibitor beta)
- CXADR (CXADR cell adhesion molecule)
- PLCB3 (phospholipase C beta 3)
- TIMM8B (translocase of inner mitochondrial membrane 8 homolog B)
- TOX (thymocyte selection associated high mobility group box)
- LIG1 (DNA ligase 1)
- COA3 (cytochrome c oxidase assembly factor 3)
- RFC3 (replication factor C subunit 3)
- IFITM1 (interferon induced transmembrane protein 1)
- POLR2I (RNA polymerase II subunit I)
- GATA2 (GATA binding protein 2)
- DNPH1 (2'-deoxynucleoside 5'-phosphate N-hydrolase 1)
- HMG20B (high mobility group 20B)
- FBP1 (fructose-bisphosphatase 1)
- SERPINA1 (serpin family A member 1)
- FGFR2 (fibroblast growth factor receptor 2)
- DDB2 (damage specific DNA binding protein 2)
- SRSF7 (serine and arginine rich splicing factor 7)
- LMNB1 (lamin B1)
- CAD (carbamoyl-phosphate synthetase 2, aspartate transcarbamylase, and dihydroorotase)
- RRM2 (ribonucleotide reductase regulatory subunit M2)
- MRPS16 (mitochondrial ribosomal protein S16)
- C2CD5 (C2 calcium dependent domain containing 5)
- BBOX1 (gamma-butyrobetaine hydroxylase 1)
- CD44 (CD44 molecule (IN blood group))
- ITGA4 (integrin subunit alpha 4)
- CALD1 (caldesmon 1)
- ECHS1 (enoyl-CoA hydratase, short chain 1)
- RGCC (regulator of cell cycle)
- LTA4H (leukotriene A4 hydrolase)
- LRIG1 (leucine rich repeats and immunoglobulin like domains 1)
- NOX4 (NADPH oxidase 4)
- GINS1 (GINS complex subunit 1)
- CFI (complement factor I)
- NHP2 (NHP2 ribonucleoprotein)
- KCTD12 (potassium channel tetramerization domain containing 12)
- ATP5F1D (ATP synthase F1 subunit delta)
- RPL22 (ribosomal protein L22)
- DUT (deoxyuridine triphosphatase)
- SORL1 (sortilin related receptor 1)
- C4BPA (complement component 4 binding protein alpha)
- PLEKHJ1 (pleckstrin homology domain containing J1)

Gene set: LJP006 HT29 24H-withaferin-a-10
